PPARGC1B
Homo sapiens, CM4AI KOLF21J CRISPRi Gene Perturbation Atlas, Harmonizome

Up-regulated genes (212):
ACADL, ACOXL, ACVRL1, AHSP, ALDH3B2, AMTN, AP3S1, APC, APOBR, AQP7B, AREG, ASAH1, AVPR1A, BAAT, BACE2, BAMBI, BBOX1, BCO1, BDP1, C10orf105, C18orf63, C5orf63, C9, CA5A, CALHM1,
CAMK2A, CBLN3, CCR6, CD33, CD79A, CELA3A, CELA3B, CEP120, CHAT, CHD1L, CLDN34, CLEC18B, CLIP4, CLUL1, CNGB1, CRH, CSAG1, CTSD, CX3CR1, CXCL16, DEFB134, DLX5, DSG4, DSPP, DUSP10,
EIF2S3B, ENPP6, EPX, ERVV-1, EXOC1L, EXOC3L4, F5, FABP2, FAM153A, FAM161B, FCER2, FIMP1, FNBP1L, FRG2C, FUT8, GAPT, GARIN1A, GASK1B, GOPC, GP1BB, GPHB5, GPR179, GRXCR2, HAUS4, HELB,
HLA-DPA1, HMGCS2, HSPB9, IBSP, IFITM10, IGF2BP3, IL12RB1, IL1RAPL1, IL36R, ITGAL, ITGAX, ITIH6, JCHAIN, JHY, KLHL1, KLRF1, KRTAP5-2, KRTAP5-9, LARP6, LBX2, LDHC, LILRA1, LOC124900192, LOC124906892, LVRN,
LY6H, MAGEA12, MAGIX, MAP3K3, MAPRE3, MARCHF4, MEIOSIN, METTL25, MGAT1, MKNK1, MLN, MORC1, MSMP, MT1A, MT3, MXI1, MYCT1, MYF5, MYH13, MYO1G, MYOM3, NAT16, NDP, NELFE, NHLRC1,
NHLRC4, NLRP11, NLRP3, NPIPB15, NPIPB9, NXPE2, OLIG1, OR13A1, OR2AJ1, OR51B5, OR51G2, OR8A1, P2RX1, PASD1, PATL2, PCDHAC2, PCDHGA2, PCDHGB4, PDC, PDIA2, PNMA5, PODN, POLE2, POLR2K, PRAP1,
PRG2, PRG3, PRSS50, PTP4A1, PTPN11, RAB44, RAB8B, RAB9A, RASSF6, ROPN1B, ROPN1L, RPS15, RRM2B, RTN4RL1, S100A9, S100Z, SCN3A, SELP, SERHL2, SET, SETD1A, SGCD, SHISA8, SLC25A47, SLC32A1,
SMPD3, SPATA25, SPATA31E1, SPATS1, ST6GALNAC2, SULT1A4, SUPT20HL1, SYN2, SYP, TAS1R3, TAS2R19, TEX53, THOC2, TMEM176A, TMEM191B, TMEM50A, TP63, TRIM74, TUBA3D, TUBA4B, ULBP2, UMOD, UMODL1, USP11, UTS2,
VCF2, WEE2, WNT8B, ZAR1L, ZBP1, ZCCHC18, ZNF280D, ZNF492, ZNF511, ZNF546, ZNF827, ZNF835
